Gene list: CPC006 HT29 24H-BRD-K57080016-80.0
Species: Homo sapiens
Database: Enrichr library LINCS L1000 Chem Pert
Set type: genes differentially expressed after treatment with a drug or compound
Resource: https://clue.io/

Up-regulated or higher (86):
LRCH1, EI24, RTN3, TRIM13, FAM182B, MAP3K11, ADH5, MEIS3P1, TCP11L1, PARD3, MPC2, NUBP2, DCAF11, HIGD2A, TNIK, CCND2, PKP3, EFCAB11, DUSP22, TBC1D1, MYDGF, ARHGAP26, HIGD1B, THOC2, GNAO1,
TAX1BP1, KCND2, CBLL1, ADGRG1, SPAG7, MEAK7, MAP2K2, ITGA2, CYP2E1, ATP6V0E1, DST, PIN1P1, ABI2, PTK2B, CALCRL, COPS7B, NBR1, DNAH6, NCR3, OR1D2, BAIAP3, DNAAF11, EBP, NEU2, NPAS1,
PPP2R5A, INF2, CCNA2, DPM3, INPP5D, SRCAP, MTMR7, CEP76, FLT1, ING1, PLCE1, CRH, FGA, CPD, HESX1, CKAP4, WBP1L, FZD9, ETV2, CYTH2, CYP1A2, ALDH1L1, APOE, NR2F6, TM4SF1,
PTPRC, ITGAV, CAPN9, NCAPD2, PRDM16, PPP1R14B, SORBS3, PROM1, BRD3OS, MAPKBP1, COPS8

Down-regulated or lower (169):
CDC16, GPATCH3, FUBP1, GNB3, SH3BP5, FTCD, CHRNA4, ARHGEF40, BHLHE40, ACTR5, CAPNS1, GABPB1, H2AC8, GRK3, SACK1E, FXYD3, APAF1, MRPL19, GABRG2, EED, FGFR2, CNOT4, ADCY1, CDK1, ALAD,
GFRA2, CARMIL1, KHDC4, DLEC1, CLDN9, DUSP3, APEH, COA1, GMIP, EIF4EBP1, GIP, ESRRA, HFE, ACTB, TGFBR2, CD86, ATP2A3, ARL1, FRAT2, URI1, DDOST, ZC2HC1C, AMACR, DKC1, GORASP2,
UBE3B, BLCAP, COL5A1, NOS3, CBS, C9, ELF5, ANKRD36BP2, PSME2, KLHL21, CDKL5, EPHA4, CDC40, EGFR, COBLL1, ARF1, DOT1L, COL4A6, PTPRC, ADAMTS2, BACH1, RPN1, PRKACA, HMGCS1, MSH6,
CES3, ANKLE2, CENPC, GTPBP4, DOK4, DCAKD, ANXA5, EPO, CHD9, ALOX12, GART, STAT5B, CPNE6, AMD1, FAM149B1, ARIH2, SPDL1, FERMT2, DPP6, TIMM17B, GFI1B, PIP4K2B, CAPRIN1, CHMP6, ARHGAP26,
LAGE3, GPX7, IKBKB, ASIC2, CCPG1, EGFL6, PAICS, EML3, ATP2C1, WASF3, ASXL1, AMH, NPC1, TNIP1, RECK, NUP133, LSR, CNIH1, ANXA11, AIF1, CDH18, DBN1, CA4, ASNS, IKBKE,
GDF2, IL1B, FLNB, ATP5F1C, TFDP1, ATP5MJ, DDIT4, DEGS1, FOLH1, BCL6, DAXX, PRKCD, LINC01565, FGF18, SMNDC1, GNAS, NENF, CD47, EFHC1, GTF2A1, MYL9, KIF14, GRAMD4, APP, ARMC8,
CTTN, CENPA, TRAM2, HROB, ATP8B4, ARHGAP25, SMC4, CACNB1, BTD, ASB1, ALOX12B, GUCY1A2, HDAC6, ADAM5, GBP1, ANXA3, ARAP3, FOXO1, GNPDA1
